Organism: Homo sapiens
Source: Enrichr library LINCS L1000 Chem Pert
Set type: genes differentially expressed after treatment with a drug or compound
Resource: https://clue.io/

Up-regulated or higher (51):
ABCA5 ADAM20 ASGR2 ATP2B2 ATP2B3 ATP6V1D ATP8B2 BMP3 BRD4 C6orf62 CA5BP1 CALM1 CAPN9 CBLB CCHCR1 CD24 CD7 CDC14B CDKN2A CHCHD7 CORIN DCP1A DDB2 DDR2 DICER1
FBXO9 GAR1 GATA2 GRN GTSE1 HEMK1 HLA-DRA KDR MLLT11 NAV2 NPR2 NR4A3 NRCAM NRF1 OGFRL1 PRRC2C PSMG1 RASGRP2 TMEM230 ZNF787 ZNF79 ZNHIT3 ZSCAN12 ZSCAN16 ZYX
ZZEF1

Down-regulated or lower (28):
- AASS (aminoadipate-semialdehyde synthase)
- HNRNPH2 (heterogeneous nuclear ribonucleoprotein H2)
- BZW1 (basic leucine zipper and W2 domains 1)
- IQSEC3 (IQ motif and Sec7 domain ArfGEF 3)
- MAP2K7 (mitogen-activated protein kinase kinase 7)
- MAPRE3 (microtubule associated protein RP/EB family member 3)
- C2orf68 (chromosome 2 open reading frame 68)
- CLCNKB (chloride voltage-gated channel Kb)
- TBC1D1 (TBC1 domain family member 1)
- GAP43 (growth associated protein 43)
- DYRK1B (dual specificity tyrosine phosphorylation regulated kinase 1B)
- CCND2 (cyclin D2)
- SNHG20 (small nucleolar RNA host gene 20)
- IFRD1 (interferon related developmental regulator 1)
- HAVCR1 (hepatitis A virus cellular receptor 1)
- MYO1F (myosin IF)
- LDB3 (LIM domain binding 3)
- IL16 (interleukin 16)
- EPS15 (epidermal growth factor receptor pathway substrate 15)
- CYP2R1 (cytochrome P450 family 2 subfamily R member 1)
- ERLIN1 (ER lipid raft associated 1)
- USP6NL (USP6 N-terminal like)
- DTNA (dystrobrevin alpha)
- GYG2 (glycogenin 2)
- JPT2 (Jupiter microtubule associated homolog 2)
- CUL3 (cullin 3)
- ATP2C1 (ATPase secretory pathway Ca2+ transporting 1)
- ABHD6 (abhydrolase domain containing 6, acylglycerol lipase)

Gene list: CPC009 VCAP 24H-stk661558-10.0
